# Pentoxifylline_SW 1271

Organism: Homo sapiens
Source: Harmonizome dataset Tahoe Therapeutics Tahoe 100M Perturbation Atlas
Set type: drug perturbation
Association: gene-drug perturbation associations by differential expression of gene following drug perturbation
Measurement: gene expression by RNA-seq

Pentoxifylline perturbation in SW 1271 cell line (Tahoe Therapeutics)

Increased expression (100):
- GAPDH (glyceraldehyde-3-phosphate dehydrogenase)
- VIM (vimentin)
- SMC4 (structural maintenance of chromosomes 4)
- OSMR (oncostatin M receptor)
- SMYD3 (SET and MYND domain containing 3)
- LOC112694756 (uncharaterized LOC112694756)
- TAF1D (TATA-box binding protein associated factor, RNA polymerase I subunit D)
- PTMA (prothymosin alpha)
- TOP2A (DNA topoisomerase II alpha)
- AFF4 (ALF transcription elongation factor 4)
- BHLHE40 (basic helix-loop-helix family member e40)
- YBX3 (Y-box binding protein 3)
- RPL4 (ribosomal protein L4)
- TAS2R14 (taste 2 receptor member 14)
- ANKRD28 (ankyrin repeat domain 28)
- RBM39 (RNA binding motif protein 39)
- TPX2 (TPX2 microtubule nucleation factor)
- NCAPD2 (non-SMC condensin I complex subunit D2)
- EEF2 (eukaryotic translation elongation factor 2)
- HNRNPU (heterogeneous nuclear ribonucleoprotein U)
- WAC (WW domain containing adaptor with coiled-coil)
- CUL5 (cullin 5)
- ASXL1 (ASXL transcriptional regulator 1)
- PITPNC1 (phosphatidylinositol transfer protein cytoplasmic 1)
- PRKCE (protein kinase C epsilon)
- RBM25 (RNA binding motif protein 25)
- CANX (calnexin)
- GOLGA4 (golgin A4)
- TNIP1 (TNFAIP3 interacting protein 1)
- EEF1G (eukaryotic translation elongation factor 1 gamma)
- CEP95 (centrosomal protein 95)
- PNRC1 (proline rich nuclear receptor coactivator 1)
- TBC1D8 (TBC1 domain family member 8)
- RRBP1 (ribosome binding protein 1)
- SETD5 (SET domain containing 5)
- MKI67 (marker of proliferation Ki-67)
- H1-0 (H1.0 linker histone)
- NPTN (neuroplastin)
- TRIO (trio Rho guanine nucleotide exchange factor)
- YAP1 (Yes1 associated transcriptional regulator)
- GOLGA2 (golgin A2)
- PNISR (PNN interacting serine and arginine rich protein)
- SGO2 (shugoshin 2)
- MIS18BP1 (MIS18 binding protein 1)
- KIAA1958 (KIAA1958)
- DSCAM (DS cell adhesion molecule)
- WWTR1 (WW domain containing transcription regulator 1)
- KDM5A (lysine demethylase 5A)
- MORF4L1 (mortality factor 4 like 1)
- CCDC88A (coiled-coil and HOOK domain protein 88A)
- LMAN1 (lectin, mannose binding 1)
- VPS13C (vacuolar protein sorting 13 homolog C)
- NF1 (neurofibromin 1)
- CEP250 (centrosomal protein 250)
- SMAP1 (small ArfGAP 1)
- HNRNPA2B1 (heterogeneous nuclear ribonucleoprotein A2/B1)
- NCOA6 (nuclear receptor coactivator 6)
- BAZ2A (bromodomain adjacent to zinc finger domain 2A)
- PRRC2A (proline rich coiled-coil 2A)
- DERA (deoxyribose-phosphate aldolase)
- SNX14 (sorting nexin 14)
- DNER (delta/notch like EGF repeat containing)
- PPFIA1 (PPFI scaffold protein A1)
- SRPK2 (SRSF protein kinase 2)
- AP2B1 (adaptor related protein complex 2 subunit beta 1)
- RNF213 (ring finger protein 213)
- SREK1 (splicing regulatory glutamic acid and lysine rich protein 1)
- XRN2 (5'-3' exoribonuclease 2)
- XPO1 (exportin 1)
- ZC3H15 (zinc finger CCCH-type containing 15)
- PCNX1 (pecanex 1)
- CEP295 (centrosomal protein 295)
- KIF18B (kinesin family member 18B)
- BSG (basigin (Ok blood group))
- MIB1 (MIB E3 ubiquitin protein ligase 1)
- CBFA2T2 (CBFA2/RUNX1 partner transcriptional co-repressor 2)
- NSD2 (nuclear receptor binding SET domain protein 2)
- GGNBP2 (gametogenetin binding protein 2)
- AKAP9 (A-kinase anchoring protein 9)
- ATXN2L (ataxin 2 like)
- WDR45B (WD repeat domain 45B)
- TCERG1 (transcription elongation regulator 1)
- BASP1 (brain abundant membrane attached signal protein 1)
- TCF12 (transcription factor 12)
- BRD4 (bromodomain containing 4)
- SMAD3 (SMAD family member 3)
- NCOR1 (nuclear receptor corepressor 1)
- STAU1 (staufen double-stranded RNA binding protein 1)
- MYH9 (myosin heavy chain 9)
- CALU (calumenin)
- ABL1 (ABL proto-oncogene 1, non-receptor tyrosine kinase)
- MAP3K20 (mitogen-activated protein kinase kinase kinase 20)
- PHF20 (PHD finger protein 20)
- RBM27 (RNA binding motif protein 27)
- JMJD1C (jumonji domain containing 1C)
- CAVIN1 (caveolae associated protein 1)
- CALM2 (calmodulin 2)
- KPNB1 (karyopherin subunit beta 1)
- DGKD (diacylglycerol kinase delta)
- CKAP5 (cytoskeleton associated protein 5)

Decreased expression (100):
HMGA2, INTS6, ZSWIM6, PHLDB2, FMNL2, ZC3HAV1, IGFBP3, POTEF, ERO1A, PLOD2, KCNMA1, ANXA1, NDRG1, MAP4K4, MBNL1, RIGI, GPC5, ITGA2, GLS2, EGFR, ARIH1, CD55, N4BP2L2, AEBP2, NABP1,
KPNA4, PCED1B, PRR16, SKIL, TANC2, RABGEF1, TLE4, ASPH, TMEM14B, PRSS23, NALCN, PCCA, SERPINE2, IMMP2L, MYOF, FOS, CPEB4, MACF1, ANGPTL4, PDIA3, HDAC9, BRIP1, SOD2, SLC4A7, PODXL,
MT2A, PTPRM, UBE2E1, COPB1, GLRX, GLG1, CCDC138, ADM, PPP4R2, SVIL, FLNB, MON2, IFIT2, RPS25, SPDYA, CEMIP2, PRG2, PCNX2, RCOR1, RPL7A, NLRP1, SAMD4A, RPS17, USP53, IFRD1,
TBC1D5, VCL, ADAM10, RASAL2, MGAT5, UBA6, TSC22D1, ARHGEF28, HIVEP2, EFL1, PDLIM5, CCDC82, DDX60, FMN1, ATP1B1, HILPDA, NAV3, PTPN12, NEK7, PFN1, TARS3, CAPRIN2, PCNX4, PAG1, ITPR1
